# CBY3

Organism: Homo sapiens
Source: CM4AI KOLF21J CRISPRi Gene Perturbation Atlas, Harmonizome

Up-regulated genes (259):
ABCC3, ABCG8, ACKR2, ADGRF5, ADGRG3, AJM1, AKAIN1, ANGPTL3, ANKRD63, APBA1, AQP6, ART4, ASB17, ATAD3C, ATRIP, AVP, BCL2A1, BGN, BOLL, C15orf40, C16orf78, C1orf162, C1orf87, C22orf31, C3orf80,
CALHM4, CAPN3, CARD18, CASP4, CATIP, CCDC116, CCDC9B, CD209, CD28, CD48, CEACAM20, CENPK, CFAP184, CFAP65, CFAP74, CHRND, CLEC14A, CLEC6A, CLSTN1, CPA5, CPB1, CST6, CTH, CXCL13, CXCL16,
CXCR6, CYP27B1, CYP2C19, DAPK3, DBH, DCLRE1A, DLK2, DMP1, DMRTC1, DNM3, DPEP1, DRC7, DRD2, DUSP29, EDAR, EGR2, EIF4E1B, EIF4H, ELOVL3, EOMES, ERCC3, F2RL2, FAM186A, FGF7, FGFBP2,
FGL2, FIMP1, FOXL2, FSBP, FXYD2, GABBR2, GARIN1A, GATA5, GDF10, GHRH, GIPC3, GNAT3, GOLGA6L4, GOLGA8K, GPR183, GPR26, GPR62, GSTT2B, GZMA, HES3, HMX3, HPS6, HSPA4L, IARS2, IDI2,
IFT81, IGSF6, IL10RA, IL13RA2, IL5RA, ILK, IP6K3, KBTBD3, KCNT1, KCTD6, KLK5, KRR1, LAMC3, LIN7C, LMOD3, LOC107986837, LOXHD1, LPO, LRRC38, LRRC63, LRRC74B, LTC4S, LYVE1, MAGED4, MAGIX,
MATN4, MCCD1, MEIS2, MIA, MPL, MT3, MUC22, MYLK, NAA20, NAT1, NDST4, NFIX, NMUR1, NMUR2, NOTO, NPIPA6, NPR2, NR0B1, NT5DC4, OASL, OR13G1, OR2A14, OR51L1, OR52D1, OR52N5,
OR7D2, P2RY11, P3H1, PAPOLB, PAX3, PCDHA2, PCDHA3, PITX2, PITX3, PKP1, PLA2G4E, PNMA8C, PNOC, POU3F3, PPP1R2B, PPP1R3G, PRICKLE4, PRRT1B, PRSS21, PRX, PSMB6, PSMD1, PSTPIP1, PTPN20, PXDC1,
PXDNL, RADIL, RAX, RBMXL2, RBP3, RET, RFPL1, RGS8, RNF17, RSPH10B, RSPH3, S100A12, SECTM1, SELL, SHC4, SLAMF1, SLC10A4, SLC20A1, SLC22A9, SLC23A1, SLC2A2, SLC36A3, SLC38A8, SLC39A4, SLC45A2,
SLC6A20, SLC6A7, SLC7A9, SMCO3, SOX1, SPATA31H1, SPMIP3, SPP1, SPRR2D, ST3GAL6, STARD9, STOML3, TAS2R1, TCF23, TCHHL1, TEX35, TFAP2A, TGM6, TGOLN2, THEMIS, THSD8, TIGIT, TMC8, TMEM121, TMEM229A,
TMEM62, TMEM71, TMEM82, TMEM86A, TMIE, TMPRSS11A, TMPRSS4, TMTC1, TPTE, TRIM22, TRIM74, TRMT112, TRPM2, TTC16, TUBAL3, TWIST2, TXNDC8, UBE2D2, ULK2, USP31, VCX, VSIR, VWA5B2, VXN, WDFY2,
WNT9B, XCL1, ZBTB48, ZCCHC3, ZFP92, ZNF385B, ZNF415, ZNF541, ZNF843
